BRD-K68313733_-666_MCF7_24.0_h_10.0_um
Homo sapiens, Harmonizome dataset LINCS L1000 CMAP Signatures of Differentially Expressed Genes for Small Molecules

Set type: small molecule perturbation
Association: gene-small molecule associations by differential expression of gene following small molecule perturbation
Measurement: gene expression by L1000 assay

Increased expression (41):
ABCG1, NQO1, FABP4, HSPA1A, IGF2BP3, G0S2, PLIN2, TXNRD1, ANXA1, LPL, C5AR1, PIP, PDGFA, CES1, FTH1, CCL18, PLBD1, TIPARP, COLEC12, CD52, TFAP2A, AKR1C1, DUSP4, ZNF91, ABCB6,
CYP1B1, RAP1GAP, NCF2, DDIT4, ABCC3, CXCL8, GPX2, AKR1C2, 1060P11.3, TSKU, G6PD, CYP1A1, TFAP2B, IER5, HMOX1, AQP9

Decreased expression (9):
- TMSB15A (thymosin beta 15A)
- GCH1 (GTP cyclohydrolase 1)
- FHL2 (four and a half LIM domains 2)
- CD200 (CD200 molecule)
- CA2 (carbonic anhydrase 2)
- CHI3L1 (chitinase 3 like 1)
- CD24 (CD24 molecule)
- MELK (maternal embryonic leucine zipper kinase)
- PRSS23 (serine protease 23)
